Gene set: CPC004 HCC515 6H-prednisolone acetate-10.0
Species: Homo sapiens
Database: Enrichr library LINCS L1000 Chem Pert
Set type: genes differentially expressed after treatment with a drug or compound
Resource: https://clue.io/

Up-regulated or higher (49):
- ARFIP1 (ARF interacting protein 1)
- TGM2 (transglutaminase 2)
- AGRN (agrin)
- ASB4 (ankyrin repeat and SOCS box containing 4)
- AGPAT5 (1-acylglycerol-3-phosphate O-acyltransferase 5)
- FAM234B (family with sequence similarity 234 member B)
- NFATC3 (nuclear factor of activated T cells 3)
- EPS15 (epidermal growth factor receptor pathway substrate 15)
- PTP4A2 (protein tyrosine phosphatase 4A2)
- IGFALS (insulin like growth factor binding protein acid labile subunit)
- BTBD2 (BTB domain containing 2)
- HBS1L (HBS1 like translational GTPase)
- BUB1 (BUB1 mitotic checkpoint serine/threonine kinase)
- GUCY1B1 (guanylate cyclase 1 soluble subunit beta 1)
- ARID4B (AT-rich interaction domain 4B)
- GAP43 (growth associated protein 43)
- RBCK1 (RANBP2-type and C3HC4-type zinc finger containing 1)
- ANK2 (ankyrin 2)
- DRD1 (dopamine receptor D1)
- NR0B2 (nuclear receptor subfamily 0 group B member 2)
- OR10J1 (olfactory receptor family 10 subfamily J member 1)
- NPHP4 (nephrocystin 4)
- TRIM13 (tripartite motif containing 13)
- BCAP29 (B cell receptor associated protein 29)
- IGF2R (insulin like growth factor 2 receptor)
- PGAM1 (phosphoglycerate mutase 1)
- BABAM2 (BRISC and BRCA1 A complex member 2)
- NR0B1 (nuclear receptor subfamily 0 group B member 1)
- P2RY2 (purinergic receptor P2Y2)
- CCDC25 (coiled-coil domain containing 25)
- KIF1B (kinesin family member 1B)
- PAGR1 (PAXIP1 associated glutamate rich protein 1)
- CCKBR (cholecystokinin B receptor)
- IGFBP1 (insulin like growth factor binding protein 1)
- AFF1 (ALF transcription elongation factor 1)
- DICER1 (dicer 1, ribonuclease III)
- TM4SF1 (transmembrane 4 L six family member 1)
- EHD2 (EH domain containing 2)
- NPY (neuropeptide Y)
- IL16 (interleukin 16)
- LAP3 (leucine aminopeptidase 3)
- LRPAP1 (LDL receptor related protein associated protein 1)
- IL22RA1 (interleukin 22 receptor subunit alpha 1)
- LIMK2 (LIM domain kinase 2)
- RASGRF1 (Ras protein specific guanine nucleotide releasing factor 1)
- FOXG1 (forkhead box G1)
- CYP1A2 (cytochrome P450 family 1 subfamily A member 2)
- BMP8A (bone morphogenetic protein 8a)
- NUDT21 (nudix hydrolase 21)

Down-regulated or lower (29):
- GRB10 (growth factor receptor bound protein 10)
- DHRS2 (dehydrogenase/reductase 2)
- NUP93 (nucleoporin 93)
- POLD4 (DNA polymerase delta 4, accessory subunit)
- CARMIL1 (capping protein regulator and myosin 1 linker 1)
- CFAP68 (cilia and flagella associated protein 68)
- GDPD5 (glycerophosphodiester phosphodiesterase domain containing 5)
- CUL4B (cullin 4B)
- RAI14 (retinoic acid induced 14)
- CREM (cAMP responsive element modulator)
- RAC2 (Rac family small GTPase 2)
- CRELD1 (CRELD disulfide isomerase 1)
- CDC16 (cell division cycle 16)
- KIF14 (kinesin family member 14)
- API5 (apoptosis inhibitor 5)
- PWP1 (PWP1 homolog, endonuclein)
- GABBR1 (gamma-aminobutyric acid type B receptor subunit 1)
- CDHR1 (cadherin related family member 1)
- CCL5 (C-C motif chemokine ligand 5)
- FDFT1 (farnesyl-diphosphate farnesyltransferase 1)
- DAP (death associated protein)
- PLSCR1 (phospholipid scramblase 1)
- XBP1 (X-box binding protein 1)
- ID2 (inhibitor of DNA binding 2)
- EVA1B (eva-1 homolog B)
- BCLAF1 (BCL2 associated transcription factor 1)
- ATRAID (all-trans retinoic acid induced differentiation factor)
- ERBB2 (erb-b2 receptor tyrosine kinase 2)
- POLE2 (DNA polymerase epsilon 2, accessory subunit)
